CPC013 VCAP 24H-s1011-10.0
Homo sapiens, Enrichr library LINCS L1000 Chem Pert

Set type: genes differentially expressed after treatment with a drug or compound
Resource: https://clue.io/

Up-regulated or higher (157):
AAGAB, AASS, ADCY2, ADD3, ADGRB3, ADH5, AEN, AK2, AKT1, AKT3, ANKRD12, ANP32E, AP3S2, APEH, APOE, ARHGAP28, ARHGAP35, ARID5B, ASIC2, ATAD2, ATP9A, ATP9B, ATXN7L1, AZI2, BBX,
BCR, BET1, BFSP2, C5, CA12, CACNA1D, CACNA1I, CACNB2, CACTIN, CALCA, CANT1, CAPN1, CASKIN2, CASP10, CASP6, CBLL1, CCDC144A, CCDC25, CCL25, CCNA2, CD40, CD55, CD81, CDC14A, CDHR1,
CDK2, CELSR3, CEP104, CEP97, CFAP410, CHRDL1, CHRM5, CLASP2, CLDN8, CLN3, CLN5, CNDP2, COTL1, CREBBP, CRISP3, CT62, CXCR1, CYB5B, CYFIP1, DAG1, DMAC2L, DNAJC6, DNAJC9, DTL, DYNC1LI1,
ECHS1, ECI2, EDNRB, EEF1E1, EEF1G, EGOT, EHD1, EIF1AX, ELP4, EP300, ERG, ERG28, ERGIC3, ERLIN1, EVC, FAM168B, FASTKD1, FN1, FOSL1, FRS2, GABRP, GADD45A, GHR, GLE1, GNAQ,
GNB5, GPATCH8, GREM1, GREM2, GTF2E2, HCG4B, HEG1, HLA-DMA, HSD17B11, HSPH1, JUN, KAT7, KHDRBS3, LOXL1, LSM14A, LYRM1, MAIP1, MELK, MNAT1, MPC2, MYLK, NMT1, NOL3, NOTCH1, NUP93,
OPCML, PKP3, PLS1, POLD4, POLR1HASP, PPIL2, PRG4, PRY, PTGDR, PTK2B, PWP1, RBM15B, REG1CP, RRP8, SLC3A2, SMC1A, SNCA, SORBS3, SOX11, STK10, STX1A, STXBP2, SYNGR3, TMEM258, TP53,
TRIM13, UTP25, ZNF839, ZNF93, ZNHIT1, ZRSR2, ZZEF1

Down-regulated or lower (105):
- ABHD6 (abhydrolase domain containing 6, acylglycerol lipase)
- ADIPOR2 (adiponectin receptor 2)
- AFF1 (ALF transcription elongation factor 1)
- AIF1 (allograft inflammatory factor 1)
- ALDH7A1 (aldehyde dehydrogenase 7 family member A1)
- APMAP (adipocyte plasma membrane associated protein)
- ATP6V0A1 (ATPase H+ transporting V0 subunit a1)
- BCAR3 (BCAR3 adaptor protein, NSP family member)
- BCL6 (BCL6 transcription repressor)
- BNIP3 (BCL2 interacting protein 3)
- CACNG2 (calcium voltage-gated channel auxiliary subunit gamma 2)
- CALML5 (calmodulin like 5)
- CALU (calumenin)
- CAPG (capping actin protein, gelsolin like)
- CD24 (CD24 molecule)
- CD27 (CD27 molecule)
- CDKN1A (cyclin dependent kinase inhibitor 1A)
- CENPS (centromere protein S)
- CEP85 (centrosomal protein 85)
- CNN3 (calponin 3)
- CNOT4 (CCR4-NOT transcription complex subunit 4)
- COLGALT2 (collagen beta(1-O)galactosyltransferase 2)
- CST8 (cystatin 8)
- CYP3A4 (cytochrome P450 family 3 subfamily A member 4)
- DGKA (diacylglycerol kinase alpha)
- DTX2 (deltex E3 ubiquitin ligase 2)
- ECPAS (Ecm29 proteasome adaptor and scaffold)
- EID1 (EP300 interacting inhibitor of differentiation 1)
- ENDOU (endonuclease, poly(U) specific)
- EPHX2 (epoxide hydrolase 2)
- EPS8L2 (EPS8 signaling adaptor L2)
- EYA2 (EYA transcriptional coactivator and phosphatase 2)
- GART (phosphoribosylglycinamide formyltransferase, phosphoribosylglycinamide synthetase, phosphoribosylaminoimidazole synthetase)
- GNA11 (G protein subunit alpha 11)
- GP1BA (glycoprotein Ib platelet subunit alpha)
- GRAMD4 (GRAM domain containing 4)
- H2AC4 (H2A clustered histone 4)
- H2AC6 (H2A clustered histone 6)
- HGF (hepatocyte growth factor)
- HMBS (hydroxymethylbilane synthase)
- HSPG2 (heparan sulfate proteoglycan 2)
- HTR2C (5-hydroxytryptamine receptor 2C)
- IDS (iduronate 2-sulfatase)
- IFI44L (interferon induced protein 44 like)
- IFNA14 (interferon alpha 14)
- IGF2R (insulin like growth factor 2 receptor)
- IGFALS (insulin like growth factor binding protein acid labile subunit)
- IGSF3 (immunoglobulin superfamily member 3)
- IKBKE (inhibitor of nuclear factor kappa B kinase subunit epsilon)
- IL12A (interleukin 12A)
- IL1R1 (interleukin 1 receptor type 1)
- IMPDH1 (inosine monophosphate dehydrogenase 1)
- INHBE (inhibin subunit beta E)
- INPP5D (inositol polyphosphate-5-phosphatase D)
- IQCH (IQ motif containing H)
- IQSEC3 (IQ motif and Sec7 domain ArfGEF 3)
- ITCH (itchy E3 ubiquitin protein ligase)
- ITPR1 (inositol 1,4,5-trisphosphate receptor type 1)
- KAT2B (lysine acetyltransferase 2B)
- KAZALD1 (Kazal type serine peptidase inhibitor domain 1)
- KLK13 (kallikrein related peptidase 13)
- MAGI1 (membrane associated guanylate kinase, WW and PDZ domain containing 1)
- MARF1 (meiosis regulator and mRNA stability factor 1)
- MCUR1 (mitochondrial calcium uniporter regulator 1)
- NFIB (nuclear factor I B)
- NPAS2 (neuronal PAS domain protein 2)
- NPM1 (nucleophosmin 1)
- NR4A2 (nuclear receptor subfamily 4 group A member 2)
- NR4A3 (nuclear receptor subfamily 4 group A member 3)
- NRCAM (neuronal cell adhesion molecule)
- NUP188 (nucleoporin 188)
- PHC1 (polyhomeotic homolog 1)
- PLEKHH3 (pleckstrin homology, MyTH4 and FERM domain containing H3)
- PLXNB2 (plexin B2)
- POU4F2 (POU class 4 homeobox 2)
- PPID (peptidylprolyl isomerase D)
- PPP4C (protein phosphatase 4 catalytic subunit)
- PPP6R1 (protein phosphatase 6 regulatory subunit 1)
- PRAMEF11 (PRAME family member 11)
- PRAMEF12 (PRAME family member 12)
- PRDM2 (PR/SET domain 2)
- PRDM4 (PR/SET domain 4)
- PTMA (prothymosin alpha)
- RIPOR1 (RHO family interacting cell polarization regulator 1)
- SKP1 (S-phase kinase associated protein 1)
- SLF2 (SMC5/6 complex localization factor 2)
- SMNDC1 (survival motor neuron domain containing 1)
- TAF6 (TATA-box binding protein associated factor 6)
- TARBP1 (tRNA guanosine 2 -O-methyltransferase TARBP1)
- TBC1D1 (TBC1 domain family member 1)
- TBC1D16 (TBC1 domain family member 16)
- TBX10 (T-box transcription factor 10)
- TEAD3 (TEA domain transcription factor 3)
- TFEB (transcription factor EB)
- TGFBR2 (transforming growth factor beta receptor 2)
- YRDC (yrdC N6-threonylcarbamoyltransferase domain containing)
- ZFAND5 (zinc finger AN1-type containing 5)
- ZNF287 (zinc finger protein 287)
- ZNF821 (zinc finger protein 821)
- ZNF83 (zinc finger protein 83)
- ZNF862 (zinc finger protein 862)
- ZWILCH (zwilch kinetochore protein)
- ZWINT (ZW10 interacting kinetochore protein)
- ZXDB (zinc finger X-linked duplicated B)
- ZXDC (ZXD family zinc finger C)
